Gene list: neomycin
Species: Homo sapiens
Database: Harmonizome dataset LINCS L1000 CMAP Chemical Perturbation Consensus Signatures
Description: A broad-spectrum highly toxic antibiotic or mixture of antibiotics produced by a streptomyces (Streptomyces fradiae) and used medically especially to treat local infections. (Chemical Entities of Biological Interest Ontology, CHEBI_7507)
Set type: small molecule perturbation
Association: gene-small molecule associations by differential expression of gene following small molecule perturbation
Measurement: gene expression by L1000 assay

Increased expression (1):
- CSRP1 (cysteine and glycine rich protein 1)

Decreased expression (3):
- GOLT1B (golgi transport 1B)
- CCDC85C (coiled-coil domain containing 85C)
- WAC (WW domain containing adaptor with coiled-coil)
